# O-Anisidinehcl

Organism: Homo sapiens
Source: Enrichr library LINCS L1000 Chem Pert Consensus Sigs
Set type: genes differentially expressed after treatment with a drug or compound
Resource: https://maayanlab.cloud/sigcom-lincs/#/Download

Up-regulated or higher (247):
ABCA8, ABHD11, ACAA1, ACAT2, ACLY, ADAMDEC1, ADGRL2, ADIRF, ADRB2, ALDH5A1, ALDOC, ANOS1, ANXA4, AQP3, ARHGDIB, ARMCX1, ARRB1, ATP5MC1, ATP5MC3, BCL11A, C1QA, C1QB, C3, C7, CAPN1,
CAV1, CAV2, CCL8, CCNC, CETN2, CHCHD7, CHMP6, CHP1, CLCA4, CLEC2B, CLEC7A, CLIC3, CLU, CNN3, COG7, COL4A3, COX16, CP, CRABP2, CROT, CRYZ, CSRP2, CXADR, CXCL10, CXCL11,
CXCL9, CYB5A, CYB5R1, CYC1, CYP4B1, CYP51A1, DAPK1, DBI, DDT, DEPP1, DHCR24, DHCR7, DHDDS, DHFR, DPYD, DPYSL3, DUOX1, EBP, EFEMP1, EIF5A, EMP2, ENC1, ENPP2, ERG28, FABP6,
FASN, FDPS, FEN1, FGFBP1, FGFR3, FMO2, FRZB, FXYD6, GABRP, GBP1, GCG, GINS1, GINS2, GJA1, GLO1, GLUL, GPNMB, GSTA4, HERC6, HMGB3, HMGCR, HMGCS1, HMGN3, HNMT, HNRNPA3,
HOPX, HOXA5, HOXB2, HOXD1, HPGD, HPRT1, HSD17B11, HSD17B7, HSPB1, HSPE1, IDH2, IDI1, IFT57, IKBKE, INSIG1, KCNJ2, KIF5C, KRT13, KRT19, KRT5, LAMA4, LAMP5, LAPTM4B, LDOC1, LGALS3BP,
LGR4, LIG1, LIPA, LPAR6, LSM3, LSS, LUM, LXN, LYRM2, MAD2L1, MAGEH1, MCM2, MCM3, MCM4, MCM5, MCM6, MCM7, MEIS1, MEIS2, MPZL2, MRPL20, MSH2, MSH6, MSMB, MSMO1,
MXRA7, MYLK, NAAA, NCAPD3, NDNF, NDUFB7, NINJ2, NME4, NPIPB3, NR2F1, NSDHL, NT5DC2, OIP5, PAPSS2, PCLAF, PDGFRL, PDZD2, PIK3C2B, PKIA, PLN, PNMA8A, POLE2, POLE3, POLR2L, PON2,
POP5, PRKAR2B, PRPS1, PRR15L, PTGER4, QPRT, QRSL1, RAD51AP1, RARRES2, RBM3, RFC3, RFC5, RFTN1, RGS1, RIN2, RPA3, RRM2, SC5D, SCD, SCGB1A1, SCGB2A1, SDHAF3, SDHD, SERPINF1, SESN1,
SFRP4, SFTPC, SFTPD, SKP2, SLC25A1, SLC2A6, SMC1A, SNRNP25, SNRPE, SPAG16, SPARC, SPARCL1, SPON1, SPR, SQLE, SRD5A1, SRI, STMN1, SUB1, SUMO3, SUSD4, SUV39H1, SYNPO, TARBP1, TCTA,
TGM2, TIMM8B, TK1, TMEM14A, TMEM204, TMEM50A, TMT1A, TNFSF10, TNS3, TRIM22, TRIP13, TRMT2B, TSPAN13, TSPYL5, TUBA1A, TUBB, TUBB6, TYMS, VTCN1, ZDHHC6, ZNF274, ZNF512B

Down-regulated or lower (237):
CST1, MAFF, PTGS2, ID1, PPP1R15A, SERPINB2, MTHFD2, PCK2, TPBG, TIPARP, ATP2B1, SERINC3, MID1IP1, MAFG, TFF1, SAT1, SDC4, HDAC4, ITPRID2, CREB5, CASK, PMAIP1, OXTR, EIF1, WIPI1,
KLF10, IL6ST, CDCP1, GRB14, GRK5, EGR1, EGR3, TUFT1, MAP4K4, EEIG1, TNFRSF12A, CXCL5, IL33R, TNFRSF10B, TXNRD1, ATF3, CD55, GCLM, ZBTB38, EGR2, CSGALNACT1, SOX9, CHD1, MAP1LC3B, IER2,
NCOA3, CHAC1, LGALS3, SLC1A4, MOCOS, ASAP2, NUP58, SLC7A8, HMOX1, SLC19A2, CALB1, ASNS, MICAL2, GRIA2, IRS2, XBP1, CXCL8, WAC, NTRK2, MS4A3, IL1A, TFF3, PHLDA1, PLAUR, PSAT1,
HSPA13, KCNK1, GRB10, DNAJB2, MUC5AC, SERPINE2, TRIB3, DDIT3, TCN1, PYGB, IFRD1, NRN1, CHIC2, SLC1A5, ITCH, NT5E, G0S2, HBEGF, BTG1, ELL2, RHOF, CTSG, DUSP6, LAMA3, DST,
CAMK2N1, TRIB1, CDKN1A, PCSK1, OGA, CCNA1, TGFBI, BAMBI, ANXA3, IGFBP5, NRBF2, CLGN, EIF2S2, RPS6KA2, DDX10, CXCL2, MSX1, SPATS2L, LAMC2, SLC7A1, GFPT1, ARAP2, CCPG1, COL15A1, ATF4,
TES, FHL2, LARP6, COLGALT2, RPS4Y1, FOSL1, ZMYM2, CBS, MBNL2, CEMIP, LCN2, SERPINA3, ATF6, RCAN1, MKNK2, PTPN12, LYST, SLC3A2, SLC30A1, ANKRD10, DUSP4, CTSB, GLRX, CST3, CEBPG,
SQSTM1, AREG, HOMER1, IGFBP1, STC2, DNAJB9, HSP90B1, GTPBP2, GAD1, XPOT, JUNB, GPX2, INHBE, CXCL1, ANXA1, LMO4, KDM7A, CSNK2A2, KDM3A, UPP1, UAP1, EIF1AY, FYN, F3, LYZ,
IL1B, NUPR1, INTS6, S100A12, S100A11, TGFA, SHMT2, PFKP, DKK1, SPTAN1, PRNP, SLC2A10, TIMM22, CXCL3, ISG20, ZBTB18, FNDC3A, HERPUD1, FBN2, MEX3C, PDP1, SMOX, ANXA5, AKAP12, PPP3CA,
TNC, IFT20, ALAS1, ITGA6, ADO, TESC, PLCB1, CLIC4, SLC7A11, FOSB, SNAP25, SATB2, CTH, SLC39A14, TNFAIP6, SLC38A1, MAN2A1, UBR4, NDRG1, DNAJC12, STX1A, KRT23, TGIF1, PHGDH, ARHGEF2,
LIF, VEGFA, S100P, GADD45A, NPC1, CCNI, SLC38A2, JADE2, PYCR1, IER3, NR4A2, JMJD1C
